GSE233679 12 V 7 NICOTINAMIDE HUMAN
Homo sapiens, Enrichr library RummaGEO DrugPerturbations 2025

Study: GSE233679
Set type: genes differentially expressed after treatment with a drug or compound
Resource: https://rummageo.com/

Up-regulated or higher (1486):
CXCL8 NALF1 TBCD APLN HSP90B1 GBA2 NUMBL CRELD1 KCNH8 MAGEH1 EIF4ENIF1 ID2 ANK1 CPZ USP20 SLC27A3 WDFY4 CCND2 ABCB5 CGNL1 TBX19 RHCE CD47 SULF2 MYZAP
SOX11 SNX33 MAN2C1 CLDN7 SMIM14 ELFN1 NR1D2 SLCO2A1 PDE4B SOCS5 DNM2 NUDT4 ACSS3 SREBF2 KLF11 AOX1 CORO6 RASA4 PTGER4 TAF1D CLIP2 PPP1R26 KL CDH5 C1orf54
C1orf21 PXDN MAPK8IP3 RGS7BP TYRP1 FITM2 S100A3 NDP RALGDS CASP10 SEMA3F PECAM1 NTNG2 SLC2A3 SLC26A6 P4HTM P2RY2 PXMP2 ARHGAP17 NTF3 LMNB2 HOXA10 NPC1 SLC18B1 F11R
GHRHR BNIP3 SLC15A4 AKR1C1 PBX2 RGMB CALCRL PHGDH ARHGEF2 TNS2 HSD11B1 SH2D3C GLUL CTSB PPP2R2A BTN3A2 TMEM273 DENND4B CMTM8 ADAMTSL4 ZNF34 NDN GRAMD1C KDSR PODXL
PACS2 HOXB6 ST3GAL6 MEAK7 SLC9A5 HAS2 SMOC1 TUB PRR29 SEMA6B DHCR24 APP TOMM20 SNTB1 HLA-B VWF PTK2B CLEC12B PEAR1 IL13RA1 DNAJB5 CCDC3 GSR DCHS1 SSPN
RAPGEF3 MATCAP1 SCHIP1 LRSAM1 MAP4K5 GLT8D1 CLU TBC1D15 CYP3A7-CYP3A51P CADPS SIX1 FAM78A RARG BIRC2 GRID1 IL33R SLC4A11 ZNF521 TRHDE AK5 TXNRD1 TACC2 CITED2 TMEM8B KCNJ2
SPATC1L SLC44A5 PDE3B ADRB2 RARB DENND6B HLX ABI3 PRPH2 MAP4K2 SLC35E2B STK32B SERPIND1 SV2A SGCZ IGFBP2 SEZ6L2 ZNF785 CLEC1A ADCY4 ENO2 ICA1 SOX12 PDE7B HMGA1
RHOJ ANKDD1A TBC1D30 NDRG1 GLCCI1 DTX4 DBNDD2 EMP2 CRADD FAM114A1 GIMAP7 ZFP36 ARMCX2 HTRA1 TAMALIN COL6A2 FOXP2 MANSC1 SIAE EPHX4 PSORS1C2 ARAP1 ADA2 B2M PHLPP1
GK GNAI1 LURAP1L ARHGAP25 STK40 TTLL1 TNFAIP2 ZNF496 FAM131A PDIA5 PTGER2 PEX6 EPHX2 PDK3 CCDC102B DGKD SHANK2 GIMAP6 ABLIM3 NRARP REC8 GSDMB ZNF83 KIRREL3 MZF1
FLCN PITPNM3 COLGALT2 MROH1 SLITRK2 INPP5D INHBB RNF115 IL16 STRN4 SUGP2 TMEM132A FLYWCH1 LIMD1 INSC TRIM65 PALD1 APBA1 MCTP1 CAVIN2 TPCN1 NTN4 GALNT6 TP53I11 FGD5
LAMB3 CRISPLD2 NPTX1 ADSS2 AIF1L TNFRSF14 VAMP4 TRAF1 FAM20C ORAI2 AKR1C2 TMEM235 PANX2 DSCAM DYSF CCDC178 LHX6 SEMA3A ESAM SERHL2 PTPRE ACSS2 MAPK13 SERPING1 HDAC5
CYP27A1 SEPTIN14 FKBP7 HCLS1 RAB3C DTWD1 ALDH3A1 KCTD2 EFCC1 CTC1 COL18A1 NOG TBX2 LIMK1 KALRN MYRIP HCN2 LRRN1 MINAR1 ANKRD13B ATL1 COLEC12 ENPP2 ADGRF5 TNFSF10
DRAM2 SLC16A12 HS1BP3 XG PRKD2 ZNF740 FCRLA TCF21 MRI1 PFKFB3 SCUBE2 CPA4 SPRY4 RBP4 LMO2 INKA2 DOCK6 TMCC3 MYO5C STEAP1B DLGAP4 HS3ST3B1 IL7R PAPLN MKNK2
KAZN AGAP3 NETO2 NR3C2 HLA-DRB1 PPP1R2 RASIP1 EFL1 ZDHHC7 POLGARF CCL14 MPV17 CSGALNACT1 GPR162 PRKAG2 ZSWIM5 CLSTN3 KCNG1 C1orf226 SSBP3 PDPK1 DIRAS3 MBOAT7 TFPI MMRN2
TXNDC5 HSPA12B NBEAL2 KCTD13 MREG PKIG EXOC6 CAMKK2 CEP112 GABBR1 ANGPT2 SMARCE1 MSMP NPR1 IMMP2L ADCY6 PRCP TMEM167B EDNRB SRPX ACSL5 CD9 CNTN6 LPCAT4 SYNE3
SH3BGRL2 PPP1R16B GPR176 CPAMD8 TOX2 HMGCS1 HYAL2 HMOX1 FAM110A CCNI MLPH KLHL17 LPCAT1 LLGL1 TP53INP2 RASSF2 CCDC69 THBD GPM6B TJP2 LRRC32 SCIN BDKRB2 EFNA1 EGR1
GJD3 C14orf39 NRN1 ACSS1 ACAD10 HSF2 EMP1 EPOR ZNF555 CPNE2 C14orf132 PDE9A EPHX1 FGFR1 SLC35F2 MTSS1 TMC7 OLFM2 JUN FAM124A RAPGEF4 C1QTNF6 DRAM1 FBLN7 SQSTM1
VHL ADAMTS4 NXN ALDH2 HBEGF CARD19 ALDH3B1 KHDRBS2 BATF3 MAPK3 FOXO6 SORBS2 MTUS1 CPXM1 TRIOBP TECPR1 SCN5A FRY INTS10 DTNA SYAP1 TYSND1 FOXK2 KDELR3 HRH2
FTL SBF1 SUCLG2 ESM1 CD93 LOXL2 HOXA7 RHOQ RAPGEF5 TXNIP LMO4 PTCHD4 HOXB3 SBNO2 PPP3CB GBP2 RILPL1 PIM3 SPATA18 CASP4 FEZ2 RIN3 PHC2 TLE2 EEPD1
FOXL1 ARSI MACIR CDC50B MINK1 PRDM16 TBC1D25 CSF2RB SCARF1 HES2 TSLP ZNF395 MANBA COG6 RALB KCNE4 ADGRG5 CXCL16 SUSD2 CYTL1 ZNF862 CTPS2 MNMIP1 TAPBP PLIN2
NR0B1 SPON2 TDRD10 CRAT MMRN1 CRYL1 ELAPOR2 PPM1F DCUN1D3 TNFRSF25 TXNRD3 MTSS2 CCM2L SCML1 TBKBP1 EXOC3L2 TM4SF18 GBX2 NEURL1B MEIS1 OR4K13 IRF6 CD40 PRSS3 BMERB1
CDC50A NHSL3 SERPINB7 TKT GPBP1 ADAMTS2 CRTAC1 L3HYPDH CDH13 DNHD1 ASRGL1 CCNG1 APBA2 HOXA2 PPP2R2C GOSR2 SMPDL3B SHROOM4 GDE1 ARRDC4 UBQLN4 GPBP1L1 NT5E DYRK3 STX3
FBXO22 CETN2 RAB11FIP5 MELTF PRMT2IP FLT4 MMP10 KCNT1 RNF144B SRXN1 APOL1 ITGA7 JAG2 FN3K ZDHHC1 BEX4 NFE2L3 THRB ICAM2 MEAF6 IL1RAPL1 NIPAL3 AP3M2 MMP17 GSDMC
NMT2 COL17A1 RASD1 DMKN LRRC75B SDC2 RAB13 BTG1 GDF15 FOXQ1 GIT1 ANKH MPP3 ADSS1 BMF CA4 BBS2 EPHA4 CADM4 RASGRF2 CEBPB KIAA0513 MAFF ULK1 CFP
PARVB SIGLEC15 PITPNA HOMEZ LAPTM5 STPG1 PAQR5 FERMT3 CCZ1B NOVA2 TAL1 MYL5 LZTS2 GPC1 SHISA3 PLEKHG4B RRAGB TNFSF4 ARHGEF10L ERGIC1 C12orf75 MOB3C LZTS1 CCDC92 GUSB
TNFRSF21 SLITRK4 IDH2 FAM124B CDHR1 PRKCH SLC13A3 SNAP25 PERM1 SLITRK5 BPHL NTPCR MYO1D SDCBP RNF145 LAMA4 ERG UBA7 CRACDL ADAMTS18 BTN3A1 LRRC3 EEF2 TNIP3 FAM167A
RHBDF1 LIMCH1 THBS3 ROBO4 DYM PCED1A RAB5B GID4 PITPNC1 TBC1D1 PPARG SLC12A7 TRPC6 CHRD CNOT12 DUSP5 AHRR DNASE1L1 FOCAD TCAF2 ST6GAL1 CD59 CPNE5 POFUT2 FCGRT
FAM81B STX6 SH3BP5 TEF NPPC COG5 PCOLCE2 CALCOCO2 CLEC9A COX18 ACE PHEX MAMDC2 NDEL1 TLL1 KLHL7 NPRL3 SLC22A17 GLIS1 SPG21 AREG KCNE3 FCHSD1 MYEF2 ADAMTS9
KRABD2 IQSEC3 CGREF1 OCLN ARHGEF6 NLGN2 TM4SF1 PSG4 UBE2L6 CYP51A1 CTTNBP2 USHBP1 SQLE POU6F1 B3GNT9 MFGE8 HEXA PTP4A3 YIPF4 BEX5 RASL10B AP1S2 HECW2 RFLNB DNAJA4
FMN2 LONRF1 SCNN1B DGKA SMURF2 AFAP1L2 FAM171A2 EREG TRIQK SEMA4G GIMAP2 SPAAR ARMCX3 HOXB5 KIFC2 PABPC4 PIK3C2B IL18R1 PHF24 ANXA3 PGGHG SHANK3 ARHGAP24 PHLDA1 TNFSF15
CORO2B PLCG2 PHF11 HLA-E VASH1 ALDH3A2 PBXIP1 CTNNAL1 CHRM2 PLAUR EML6 STOM GCNT2 OVGP1 WIPI1 PAQR8 EZH1 SPOCD1 HES4 TIE1 RNASE1 TSPYL2 TSPAN11 NOMO1 CALCOCO1
FOXF2 MARK4 ELFN2 KLHDC8B SEC14L2 MOV10L1 GMNN SCG5 QSOX1 BCAM RASGRP3 PDE2A CYFIP2 IL33 TRAPPC6B ZNF337 IRF2 POLRMT NDNF SLC39A4 PLD3 CNKSR3 VAMP8 GPR37 SYT15
NUDT10 GSTM3 TMEM26 POTEC SIX4 COL9A2 BCL6 HOXB4 ELMO1 CLDN5 HINT3 ZNF22 FAM219A PSG7 MMP11 STX1B FRMD3 POMGNT1 TNFSF18 HEYL TMEM107 PPP2R5A TMEM255B SOD2 PREX1
WBP2 MAP3K3 RRM2B SULT1C4 PCID2 C11orf96 RUNX3 UNC5A HSD3B1 SH3RF3 ARHGAP27 LY6K C14orf93 GTPBP1 WDR91 LIF CD34 OSBPL1A GBE1 AFAP1L1 IRAK2 SERPINB9 PSG8 FBP1 SSTR1
CD44 PDGFB CTSO FZD1 FOXO4 SOX18 SHC1 CEACAM21 FLT1 TMEM35A SDHA FKBP1A NEK3 PGAP4 LCP2 MLIP KCNF1 BAALC MACROD1 FOSL1 NR5A2 ILRUN LYVE1 RAB40B TMC6
MERTK RELL1 CHST1 EBF4 CCDC71L PABPC1 STYK1 TMEM25 TCIM STARD8 SLC43A3 RUSF1 THEMIS2 PKIA RXRA ENG WLS STAP2 LIN7A GBP4 PRSS53 AMPD3 EXD3 RASAL3 FLII
PALMD CLEC14A ABCA7 TRNP1 ANKRD10 TMEM108 FAM107A GRK5 TESK2 ITGA10 CPM ELP2 REPIN1 SNCAIP NOTCH4 TOX PTPN7 CTSF ZNF160 RAB3B HHEX APOL3 TMEFF2 SLC6A8 DNAJC21
C2CD2 FAM163B MORN4 ZNF512 PRKAR2B PRKRA SNX9 BCL11B USP44 IL3RA BCAS3 TBC1D2 KLF9 MFNG GUCD1 BEND4 PCDHGC3 SOCS3 ADAM23 SLC15A3 IDUA TNFRSF1B SCNN1D FAM241A MGLL
PRSS12 KCNN2 KATNBL1 NUCB2 REEP2 SLC1A4 ARVCF RNF128 HECA TCEA3 COL5A3 C22orf23 KCNAB2 IRF2BP2 TRIM4 HPCAL1 GIMAP4 TSPAN12 STAB1 DUSP12 TTC7B TACSTD2 PRXL2A CCDC106 CMBL
TRIB1 POLG2 GIMAP8 FST VWA5A APLP2 DBNDD1 GMPR NR1D1 WFS1 TMEM132B G0S2 GPSM1 RNF149 PFKM FMNL1 SLC44A2 FOXF1 ELOVL6 GRAMD4 APOBEC3G TMEM214 MOCS1 METTL27 PRDM6
SNRK WSCD1 PIM2 ASB9 LRFN5 MSMO1 ITGA6 MYO7B SLCO2B1 SNAI2 SNPH FAM162B GNPDA1 PLEKHN1 CYP1A1 BCL6B INHBA FGF16 IGDCC4 SLC7A7 MMD EYA4 TNFRSF6B SOX7 PPFIA4
FAM3D OSBP2 SLC13A4 PAX9 HEATR4 CHST15 CSF3 PLEKHG5 TVP23B ZNF880 TBX1 ADORA3 HPSE2 HS3ST3A1 LRRC70 COL15A1 NOTCH2NLR ITGB4 NLRX1 SOCS2 SMAD1 RFX8 HMGCR PDGFRB XRRA1
OAF PIGT PDGFA CSPG4 GSDME SLC48A1 CYP1B1 EML1 PCDHGA5 NACAD ARFGAP3 DLL4 DGLUCY CLEC1B GOLGA8A TTC27 MOSMO ZNF804A DACH2 PLEKHG1 STK24 TTC32 GDPD5 PHF1 CHST2
S1PR4 BMX CSNK1E PLLP BACE2 ADAMTS7 CAMK2G DEPP1 BMP6 SLC38A1 NAB2 PIR MT1M SEMA3G PRKCSH FOLH1 BTG2 ARRB1 GIPC3 IL12A ADAP2 MALL PCDH1 ORAI3 KRTAP1-5
PMAIP1 IFT27 SDHAF4 ZNF667 PDCD4 GPC2 ZSWIM9 STC1 CPQ CYYR1 PTPRN SHISA2 OPLAH NAMPT ECI2 RINL GSTO2 YPEL5 C10orf88 METTL9 GOLGA6L9 RGS18 GPR3 LXN NUAK2
VAT1L INPP1 IRF9 OSBPL5 LRRC36 SYBU HTR7 CDHR3 STN1 SPARCL1 TNFSF11 PAQR7 IGF2BP2 MGP EDNRA PCCA DACH1 FAM180A SHE IL17D TMEM50B CD68 PDIA4 EMCN A2M
LHFPL6 ARMCX1 ACAD8 PITRM1 NBPF8 TDRP JAM2 SPINK5 C1QTNF5 NLRP1 ADIRF MYCBP2 PLA2G4C GABARAPL1 PRNP RAI2 SPRY2 C1orf115 RCN1 FZD7 ALAS1 FBXL2 CCDC149 PEX5 LEF1
SRSF5 PTPRQ MYC UACA S1PR1 DENND3 SPTBN2 CARD8 KANK3 SKAP2 FMOD ABCG2 FCHSD2 CAMK1G RAB3D MYCT1 ATG16L2 SMARCA1 MPZL2 TCF7L1 SNAP91 NFATC2 NATD1 CST4 PTPRN2
VEGFC FYN FKBP1C DIPK2B SNN CD1D STEAP3 ZNRF1 NANOS3 LRATD1 DUSP4 SHC2 VWCE MAF ABHD5 SEMA6D EN2 FAM107B HFE PDK4 CTNNBIP1 ITGA5 DYNLT3 OPN3 PNPLA6
ALDH1A1 CAPN2 YBX3 ADAMTSL1 SCUBE3 KLHL6 SDR42E1 LTBP4 GIPC2 MGAT4A SPATS2L GOLT1B APOBEC3F ITPKB NR4A2 SAYSD1 ACKR3 ARHGAP4 SLC14A1 ATF3 COL27A1 CLIP4 CHRNE HOPX PACC1
KIAA1614 FBXL5 CETP ACD GPR173 VGF SDC1 CA8 IFT122 PGF RAP1GAP2 UST TTLL11 KITLG GALNT11 ATP8A1 FRS3 SPNS2 FAM86B1 EMILIN3 TPST2 ADGRG1 TSC22D1 PROB1 IGFBP5
CPT1C ZDHHC13 TSPAN7 INSIG1 CCND1 PFKFB4 GATA2 PLEKHM1 MTA1 PYGB SGSM2 KIAA0040 NOTCH3 RELB SERPINB1 COL20A1 STXBP1 ANGEL1 HLA-A EFS NKX6-1 TSC2 PLAU LPL GFPT2
GIGYF1 SLC29A2 CD82 NPBWR1 ABTB3 DMTN GAL3ST4 PHACTR1 TAOK2 BNIP3L HLA-C NARS2 CAMK2D ACVRL1 IFIH1 TPGS1 HID1 SINHCAF LMTK1 PLEKHG4 XIRP2 NUCB1 RAB11FIP3 PLPP3 TBXAS1
SEMA3B VPS26C PIANP SORD LRRC1 CAV1 EIF4E3 POPDC3 SGIP1 ARSD TMEM200C UBE2R2 EPB41L4B NQO1 CLIP3 STAT5A ANGPTL2 ANKRA2 ADM FRMD4B MCAM SMAD3 GPX3 PTGES SIPA1L2
DIPK2A GPAT3 MOCOS THAP2 LDB2 CAV2 GNA14 GIMAP1 ZNF320 MSTN TMEM158 PLD2 PFN2 TMEM163 CXorf38 TRAPPC9 SLC1A1 FGF12 RNF44 FAXDC2 CFI TSPAN18 RSRP1 DCAKD TIMP3
TNFRSF11A DMPK TTLL3 DNALI1 PLPP5 WNT2B RNF182 RGS5 LGALS9 PAMR1 SNCA ARHGEF15 EIF4A2 CDCP1 SPAG4 TBX5 LAYN STAT6 PLCB2 ZNF385D NTSR1 SRC HOXA5 PROCR BMP2
COL6A1 EFEMP1 ICAM5 HOXB8 COL7A1 TSPAN15 EPGN ROBO2 LRRC37A3 OLFML2B RGL2 PTCD3 MAFG SLAIN1 MAP3K5 RALGAPA2 BTN3A3 CD55 THRA HOXA9 FAM24B GAA DKK3 HOXB9 MAST2
CRACD SCN1B PCDH12 SNX22 ST6GALNAC3 RNF138 STK17A N4BP3 PZP DIRAS1 HEY1 EHD4 CXCR4 GALNT18 RAB38 GMFG DCAF12L1 RNF19B MAP2K3 ID1 FDFT1 GSTT2 CST1 SFTPA2 SLC6A15
ZER1 CUL4B SEMA6A PIWIL4 WDTC1 ZNF662 CTSS MEX3A AKR1B10 ABCA3 ARID3B HTRA3 NIPSNAP2 ANO2 ITGA8 SOBP IGFBP4 DDIT4L TINAGL1 PTGIR MMP1 DUSP6 TUSC3 SPINT1 ALDOC
TBC1D8 SLC36A4 PRRT2 APPL2 ZDHHC14 CHMP1B ATP1B1 TMEM47 CDPF1 MMP23B IL15RA

Down-regulated or lower (1413):
AADAT, AASDHPPT, ABAT, ABCA8, ABCB11, ABCE1, ABHD3, ABITRAM, ABTB2, ACADM, ACIN1, ACMSD, ACO1, ACOX2, ACSL1, ACTA2, ACTN1, ACTN4, ACTR3, ADAM10, ADAM12, ADAM19, ADAM9, ADAMTS10, ADAMTS15,
ADCY8, ADD1, ADD3, ADGRA2, ADGRE5, ADGRL3, ADGRL4, ADPGK, ADRA1B, AGTPBP1, AIFM2, AJUBA, ALAD, ALCAM, ALDH1A2, ALDH1B1, AMIGO2, AMZ1, ANGPT1, ANGPTL4, ANKLE2, ANKRD1, ANKRD44, ANLN, ANOS1,
ANP32E, ANPEP, ANTXR1, ANXA10, ANXA6, AOPEP, AP1S3, AP4B1, AP4S1, AP5M1, APIP, APLP1, APOBEC3B, ARF6, ARHGAP1, ARHGAP10, ARHGAP11A, ARHGAP9, ARHGEF18, ARHGEF26, ARHGEF3, ARHGEF5, ARHGEF7, ARIH2, ARL6IP1,
ARL6IP6, ARMC8, ARMC9, ARMH3, ARNT2, ARSK, ART4, ASF1A, ASF1B, ASH2L, ASPN, ASTE1, ATG2A, ATP13A2, ATP2A3, ATP2C1, ATP8B3, ATPSCKMT, AUNIP, AURKA, AVIL, B3GALNT1, B3GALT2, B3GALT9, B3GLCT,
B3GNT5, B4GALNT1, B4GALT1, BAIAP2L1, BARD1, BASP1, BCHE, BCKDHB, BCL2L14, BDH1, BDNF, BEX2, BGN, BHLHA15, BHLHE40, BICC1, BMAL1, BMPR1A, BPGM, BPNT1, BRCA1, BRCC3, BRI3BP, BTF3L4, BTN2A1,
BUB1, BUB1B, BZW1, C19orf47, C1orf198, C1QTNF1, C21orf58, C3, C3AR1, C4orf46, C5orf15, C5orf46, C5orf63, C6orf120, CA12, CABLES1, CACNG8, CACUL1, CADM3, CALD1, CALHM5, CAMK4, CANX, CAP1, CAPNS2,
CAPZA1, CARD11, CC2D1B, CCDC15, CCDC152, CCDC18, CCDC34, CCDC43, CCDC47, CCDC66, CCDC8, CCDC80, CCDC85A, CCL26, CCN2, CCNA1, CCNA2, CCNB1, CCNB2, CCNE2, CCNF, CCNYL1, CCT2, CD200, CD24,
CD274, CDC20, CDC25A, CDC25C, CDC45, CDC6, CDCA2, CDCA5, CDCA8, CDH2, CDH6, CDK1, CDK14, CDKN1B, CDKN2C, CDV3, CECR2, CELSR1, CEMIP2, CENPI, CENPK, CENPL, CENPN, CENPO, CENPU,
CEP164, CEP41, CEP55, CEP78, CEP95, CFAP20, CFH, CHAF1A, CHAF1B, CHD3, CHEK1, CHST10, CHST11, CHST3, CHSY1, CHURC1-FNTB, CIP2A, CKAP2, CKAP2L, CLDN1, CLK4, CLN6, CLSPN, CMKLR2, CMTM3,
CNFN, CNIH3, CNN1, CNN2, CNOT7, CNTN1, COA7, COL11A1, COL16A1, COL1A1, COL1A2, COL22A1, COL3A1, COL4A1, COL4A4, COL5A1, COL8A1, COL8A2, COLEC11, COLGALT1, COMMD2, COMMD3-BMI1, COPG2, COPS8, CORO2A,
COX20, CPA4, CPEB3, CPPED1, CPSF4L, CRACR2A, CREB3L1, CRISPLD1, CRLF1, CRYZ, CSE1L, CSF1, CSTF2, CSTF2T, CTAGE1, CTCF, CTIF, CTNNB1, CTPS1, CUL2, CXADR, CXCL1, CXCL10, CXXC1, CYB5D1,
CYP4V2, CYP7B1, CYREN, CYRIB, DACT1, DAPK1, DAW1, DBF4, DBF4B, DCAF11, DCAF6, DCBLD1, DCLRE1A, DCLRE1B, DCN, DCPH1, DCTN1, DDIAS, DDIT4, DDR1, DDX18, DDX19A, DDX24, DDX39B, DEK,
DENND1B, DENR, DEPDC1, DEPDC1B, DGCR8, DGKI, DHFR, DHRS3, DHX15, DHX57, DHX9, DIAPH1, DIAPH3, DIO2, DIS3L, DKC1, DKK1, DLG1, DLGAP5, DMD, DNA2, DNAAF5, DNAJB11, DNAJB12, DNAJC11,
DNAJC12, DNAJC5, DNAJC9, DNMT1, DNTTIP2, DOCK2, DOK4, DPF1, DPH2, DPH3, DPP4, DPP9, DPYSL2, DPYSL3, DPYSL4, DRC8, DRP2, DSC3, DTD2, DTL, DUX4, E2F2, EBF2, EBF3, ECD,
ECHDC1, ECM2, EDIL3, EDN1, EFCAB7, EGF, EHBP1L1, EHHADH, EID1, EIF1AX, EIF2A, EIF4E, EIF4G1, EIF4G2, EIF4H, EIF5, ELAC1, ELAVL1, ELMO2, ELOA, ELP4, EMB, EML4, ENC1, ENOSF1,
ENOX1, EPB41L1, EPDR1, EPHA3, EPHB6, EPPK1, EPS15L1, ERAP2, ERBB2, ERBB4, ERCC3, ERCC6, ERCC6L, ERGIC2, ERI1, ERI2, ERLIN1, ERVK3-1, ESCO2, ESPL1, ESYT1, ETF1, ETS2, EVI5, EXO1,
EXOSC10, EXOSC2, EXOSC3, EXOSC9, EXT2, EXTL1, EXTL2, EZH2, EZR, F2RL1, FAM111A, FAM111B, FAM120AOS, FAM133B, FAM13B, FAM177A1, FAM3C, FANCA, FANCD2, FANCI, FANCM, FASN, FASTKD5, FBLN2, FBLN5,
FBN1, FBXL13, FBXO32, FBXO5, FBXO9, FCF1, FEN1, FERMT2, FERRY3, FGF14, FIBIN, FILIP1L, FIRRM, FLVCR2, FMNL3, FMR1, FOXC2, FOXG1, FOXM1, FOXP4, FOXS1, FRMD6, FRMPD4, FSTL1, FURIN,
FUS, FUT8, GAB3, GABBR2, GALNT10, GALNT2, GAREM1, GAREM2, GARS1, GATA3, GATA4, GATA6, GBP1, GCNT1, GDAP1, GDF6, GDNF, GEN1, GGACT, GINS1, GINS2, GINS4, GJA5, GLIPR1, GLIPR2,
GLMN, GLYAT, GMFB, GMPPB, GNAI3, GOLM1, GOLPH3L, GPAT2, GPC4, GPR158, GPR65, GPRC5A, GPRC5B, GPSM2, GRAMD2B, GRIA3, GRIK5, GRWD1, GSTCD, GSTM1, GSTT2B, GTF2H1, GTPBP4, GTSE1, GUCY1A2,
GYS1, H2AX, H2AZ2, H2BC21, H2BC4, H3-5, H4C15, HACD2, HAND2, HAPLN1, HASPIN, HAT1, HAUS8, HCAR2, HDGFL3, HELLS, HEMK2, HEPH, HERPUD1, HEXIM1, HFE, HGH1, HHAT, HHIP, HIC1,
HIRA, HIVEP1, HJURP, HMGB1, HMMR, HNRNPA0, HNRNPA2B1, HNRNPA3, HNRNPC, HNRNPD, HNRNPDL, HNRNPF, HNRNPH1, HNRNPH3, HNRNPK, HNRNPM, HNRNPR, HNRNPU, HOXD3, HOXD4, HOXD8, HPS5, HS6ST1, HSP90AA1, HSPA4,
HSPA9, HSPB7, HSPB8, HSPD1, HSPH1, HYOU1, ICMT, IFI44, IFIT5, IFNAR1, IFNAR2, IFT46, IFT56, IFT80, IFT88, IGFBP3, IGFBP7, IGSF3, IKBIP, IKBKE, IL17RA, IL1A, IL20RB, IL6, ILF3,
IMPA1, INSYN1, INTS1, INTS4, INTS9, IPO4, IPO9, IQGAP3, IRS2, ISG20L2, ISOC1, ITGA11, ITGA4, ITGAV, ITGB5, ITGB8, ITGBL1, ITSN1, JADE1, JADE2, JDP2, JPT2, KANSL1, KBTBD11, KBTBD8,
KCNQ5, KCNS1, KCNT2, KCTD4, KEL, KHDRBS1, KHSRP, KIF11, KIF15, KIF18A, KIF18B, KIF20A, KIF20B, KIF21A, KIF23, KIF26B, KIF4A, KIFC1, KLF5, KLHL4, KNOP1, KNSTRN, KPNA2, KPNB1, KRT18,
KRT7, KRT8, KSR1, KTN1, L1CAM, L3MBTL4, LAMA2, LAMC2, LAMTOR3, LANCL2, LARGE1, LARS2, LASP1, LCMT2, LCTL, LDHA, LDOC1, LETM1, LFNG, LIMA1, LIN28A, LIN9, LIPH, LIPI, LITAF,
LLPH, LMCD1, LMNB1, LMNB2, LMO7, LMOD1, LOC102724428, LOC102724560, LPCAT2, LPCAT3, LPIN3, LPXN, LRIG1, LRIG3, LRP5, LRRC15, LRRC49, LRRC59, LRRFIP1, LRRK2, LSG1, LTBP3, LUC7L2, LUM, LYPD1,
M6PR, MAB21L1, MACROH2A1, MAD2L1, MAGEF1, MAGOHB, MAOA, MAP2K4, MAP3K7CL, MAPK1IP1L, MAPRE1, MAPRE3, MARCHF1, MARCHF10, MARCHF4, MARCKS, MATN2, MATR3, MBOAT1, MCC, MCM10, MCM3, MCM4, MCM5, MCM6,
MCM7, MCMBP, MCU, MDFI, MED21, MEGF6, MELK, MESD, MEST, METTL2A, METTL2B, MFAP2, MFAP3L, MFAP5, MFSD1, MGARP, MGAT5B, MICB, MINDY3, MLH1, MLLT1, MLLT11, MMP19, MMP2, MN1,
MNS1, MNX1, MOCS3, MOGAT2, MORF4L2, MPHOSPH10, MPZ, MPZL1, MRC2, MRE11, MRPL15, MRPL3, MRRF, MRTFA, MSH2, MSRB3, MSTO1, MTF2, MTFR2, MTG1, MTHFD1, MTHFD2, MTMR2, MTRF1L, MXD1,
MXRA5, MYADM, MYBBP1A, MYBL2, MYH1, MYH10, MYH13, MYH2, MYH4, MYH8, MYLK2, MYO18B, MYO1E, MYOM2, MYPN, MYRF, NAA15, NAA50, NANOS1, NAP1L3, NARS1, NASP, NAT10, NCAPD2, NCAPD3,
NCAPG, NCAPG2, NCAPH, NCBP1, NCKAP5L, NCOA5, NCSTN, NDC1, NDC80, NDRG3, NDUFA2, NEBL, NEDD9, NEGR1, NEIL3, NEK11, NEK2, NEK6, NEK7, NEXN, NF2, NFIA, NFIB, NHSL1, NIFK,
NIP7, NLGN4X, NMT1, NOCT, NOL11, NOL6, NONO, NOP58, NOX4, NPIPA8, NPLOC4, NPPB, NPTN, NPTX2, NQO2, NRAS, NREP, NRF1, NRXN3, NSG1, NSUN2, NSUN6, NT5DC1, NTM, NUAK1,
NUDT15, NUDT16, NUF2, NUP107, NUP133, NUP35, NUP50, NUP54, NUP62, NUSAP1, NXT2, NYNRIN, OAS3, OBSL1, ODF2, ODR4, OIP5, OLFML3, OLIG3, OR2W3, OR6C4, ORC5, OSBPL10, OSTM1, OVCH2,
OXCT1, OXTR, P2RX5, PABPC1L, PACS1, PACSIN2, PADI1, PAFAH2, PAICS, PALLD, PAPSS1, PAPSS2, PAQR4, PARP1, PARP8, PARPBP, PBK, PCDH10, PCDH9, PCDHA4, PCK2, PDE10A, PDGFC, PDGFRA, PDLIM3,
PDPN, PEX3, PGRMC2, PHAX, PHF14, PHF19, PI4K2A, PICALM, PID1, PIEZO2, PIP4K2C, PIP5K1C, PITPNB, PKMYT1, PKP2, PLA2G4A, PLAGL1, PLCE1, PLEK2, PLEKHG3, PLK1, PLK4, PLK5, PLN, PLOD2,
PLPP4, PLPP6, PLRG1, PLS1, PLXDC2, PLXNB2, PLXNB3, PMEPA1, PMP22, PNLDC1, PNMA2, PNO1, PNPO, PNPT1, PNRC2, POFUT1, POGLUT1, POGLUT2, POLE2, POLE3, POLR1A, POLR1E, POLR1G, POLR3B, POLR3G,
POMT2, POSTN, POTEF, PPHLN1, PPIL2, PPME1, PPP1R14A, PPP1R3C, PPP1R8, PPP4R1, PRAG1, PRC1, PRICKLE1, PRICKLE2, PRIM1, PRKCA, PRKCG, PRMT6, PROC, PRPF38A, PRPF38B, PRPF4, PRPF40B, PRR11, PRR15,
PRR36, PRRX1, PRUNE1, PRUNE2, PSAT1, PSD4, PSMB2, PSMC3IP, PSMD1, PSMD11, PSMD12, PSMD6, PSME3, PSMG1, PSPC1, PSPH, PSRC1, PTBP1, PTGFRN, PTGIS, PTGS1, PTGS2, PTK7, PTPN1, PTPN18,
PTPRC, PTPRR, PTX3, PUM3, PVR, PWP1, PWWP2A, PWWP3A, PXMP2, PYDC1, PYROXD1, PYROXD2, QRICH1, R3HCC1L, RAB30, RAB33B, RAB8A, RAC2, RACGAP1, RAD18, RAD21, RAD23B, RAD51C, RAD52, RAD54L,
RANBP10, RAP1B, RARA, RBBP8, RBL1, RBM10, RBM14-RBM4, RBM19, RBM22, RBM26, RBM3, RBM39, RBM8A, RBMS1, RBMX, RBPMS2, RC3H1, RCC1, RCC2, RECK, REXO4, RFC2, RFC3, RFC5, RGPD2,
RGS4, RHOBTB2, RHOBTB3, RHPN2, RIBC2, RIMS1, RIOX1, RND3, RNF103-CHMP3, RNF14, RNF150, RNF34, RNF4, RNF40, RNLS, RORA, RPL7L1, RPL9, RPP30, RPS6KA2, RPS6KB2, RRBP1, RRM1, RRM2, RRN3,
RRP15, RSPRY1, RSU1, RTEL1, SACK1D, SACM1L, SASS6, SCAMP5, SCAND3, SCG2, SCGB1D1, SCLT1, SCMH1, SCRN3, SEC23B, SEC61A1, SEL1L3, SELENOT, SELPLG, SEMA3C, SEMA3D, SEPHS1, SEPTIN6, SEPTIN7, SERAC1,
SERBP1, SERPINC1, SERPINE1, SERPINE2, SERPINI1, SF1, SF3A1, SF3B4, SFPQ, SFRP4, SFXN2, SGCD, SGCG, SGK1, SGO1, SGO2, SGPP2, SH2D4A, SH3D19, SH3KBP1, SH3RF2, SHCBP1, SHMT1, SHOC2, SHOX2,
SHPK, SHQ1, SIM2, SIPA1L1, SIRAL2, SIRPA, SKA1, SKA2, SKA3, SLAMF7, SLC16A9, SLC19A2, SLC1A3, SLC20A1, SLC20A2, SLC22A23, SLC22A3, SLC25A12, SLC25A15, SLC25A21, SLC25A23, SLC25A37, SLC25A44, SLC26A2, SLC2A1,
SLC30A1, SLC35F3, SLC38A3, SLC39A6, SLC46A3, SLC4A1AP, SLC4A2, SLC4A3, SLC67A2, SLC71A2, SLC7A5, SLC9A8, SLFN11, SLFN12, SLFNL1, SLIT3, SLTM, SMAD2, SMAD7, SMARCA5, SMARCD1, SMC4, SMIM10L1, SMIM15, SMIM29,
SMOC2, SMPD4, SNAI1, SNAP23, SND1, SNX24, SNX4, SNX5, SOX17, SP100, SP140, SP140L, SPACA7, SPAG1, SPAG5, SPANXN3, SPART, SPC24, SPDL1, SPECC1, SPOCK1, SPRING1, SPRY1, SPSB1, SPTAN1,
SRBD1, SRD5A1, SREBF1, SRF, SRGN, SRRT, SRSF1, SRSF2, SRSF6, SRSF8, SS18, SSC5D, SSR1, SSR3, ST3GAL5, ST6GAL2, ST6GALNAC5, STC2, STIL, STIM2, STIMATE-MUSTN1, STIP1, STK38, STK38L, STK39,
STT3A, STXBP6, SUGCT, SULF1, SULT1B1, SULT1E1, SULT2B1, SUMF1, SUPT16H, SUSD1, SUV39H1, SVEP1, SVIP, SWAP70, SYNCRIP, SYNPO, SYT14, SYT8, SZRD1, TAC4, TACC3, TAF15, TAF9B, TAGLN, TANGO6,
TARDBP, TARS1, TATDN2, TBC1D19, TBCK, TBL1XR1, TBX15, TBX18, TBX20, TCF19, TCF7L2, TCOF1, TCP1, TCTN1, TDG, TENM2, TENT5B, TES, TEX2, TEX261, TFAP2A, TFDP1, TFPI2, TFRC, TGFA,
TGFB2, TGFBI, THADA, THBS1, THEM4, THNSL2, THOC3, TIAM1, TICRR, TIMELESS, TIPARP, TLR3, TLR4, TM2D2, TM7SF3, TMCO1, TMEM156, TMEM164, TMEM165, TMEM178A, TMEM200A, TMEM237, TMEM268, TMEM45A, TMEM87A,
TMPO, TMPRSS4, TMT1A, TMX1, TNFAIP6, TNIK, TNPO3, TNS1, TOE1, TOM1L1, TP53, TPBG, TPM1, TPX2, TRA2A, TRA2B, TRDMT1, TRIM26, TRIM58, TRIM59, TRIM61, TRIM62, TRIM66, TRIP13, TRMT6,
TROAP, TRPV6, TSLIG3B, TSPAN14, TSPYL1, TSPYL4, TSR1, TTC7A, TTK, TTLL12, TTYH2, TUBA1A, TUBA1B, TUBA1C, TUBB, TUBB2A, TUBB3, TUFT1, TXNL4B, TYMS, TYRO3, TYW1, U2AF2, UBASH3B, UBE2C,
UBE2N, UBLCP1, UBR7, UBTF, UBXN2B, UBXN8, UCK2, UHRF1, ULBP2, ULK4, UNC5B, UROS, USB1, USP1, USP32, USP40, UTP14A, UTP4, VANGL1, VANGL2, VAPB, VARS1, VDR, VEZT, VIPR1,
VMA12, VOPP1, VPS33A, VRK1, VSTM2L, VWA1, WARS2, WBP1L, WDHD1, WDR1, WDR4, WDR41, WDR76, WDR81, WEE1, WNT7B, WT1, XPO6, XRCC2, XRCC5, XXYLT1, YIPF5, YTHDF2, YWHAB, YWHAZ,
ZBED2, ZBTB2, ZC3H12A, ZDHHC6, ZFHX4, ZMPSTE24, ZNF107, ZNF175, ZNF185, ZNF239, ZNF268, ZNF274, ZNF334, ZNF335, ZNF365, ZNF367, ZNF425, ZNF480, ZNF502, ZNF586, ZNF587B, ZNF594, ZNF596, ZNF597, ZNF641,
ZNF703, ZNF75A, ZNF771, ZNF772, ZNF816-ZNF321P, ZNF850, ZNG1A, ZW10, ZWILCH, ZWINT, ZXDB, ZYG11A, ZYX
